Organism: Homo sapiens
Source: Enrichr library LINCS L1000 Chem Pert Consensus Sigs
Set type: genes differentially expressed after treatment with a drug or compound
Resource: https://maayanlab.cloud/sigcom-lincs/#/Download

Up-regulated or higher (244):
ABAT, ACAT2, ACLY, ACSL3, ACTB, ACTR2, ACVR2A, ADAM10, ADARB1, ADCY2, ADM, ADO, AEBP1, AGO3, AGPAT5, AGT, AHDC1, AK1, ALB, ALDH1A1, ALDH2, AMD1, ANKRD27, ANP32E, ARG2,
ATAD2, ATG101, ATP13A3, CA2, CACNA2D2, CALM3, CALR, CAPG, CAPZB, CCDC28B, CCNE2, CD52, CD9, CDC20, CDC25A, CDC25B, CDKN1A, CDKN2AIP, CDKN3, CEMIP, CEMIP2, CHI3L1, CHMP4A, CHORDC1, CHST2,
CIT, CKAP4, CKM, CKS2, CLTC, CORO1A, CORO1C, CREB1, CRISPLD2, CRYM, CSRNP2, CTBP2, CTSZ, CXCL9, CYP51A1, DDIT4, DGKD, DHCR24, DHCR7, DMXL2, DNAAF2, DNAJA1, DNAJB1, DNM1L, DUSP14,
EIF4G3, EML3, ENC1, ENO3, FAM117A, FAM3C, FBXW2, FCER1A, FUT1, G3BP1, GALNT14, GALNT3, GATA2, GCH1, GEM, GLS, GMCL1, GNA11, GPX3, GRK5, GSPT1, HMGCR, HMGCS1, HMGN3, HSD17B12,
HSPA1A, HSPA8, ID1, IDH1, IDH3A, IDI1, IER2, IGFBP2, IL13RA2, IL24, INPP5A, INSIG1, ITGA4, JUNB, KANK1, KCNS3, KCTD5, KDM5B, KIT, KPNA2, KTN1, LAPTM4B, LGALS2, LILRA2, LMNB2,
LRRC15, LSS, LUM, LYST, MAGEB2, MALL, MAPK1, MGAM, MGAT2, MLLT11, MN1, MNDA, MPP1, MRPL20, MS4A3, MSMO1, MTCL1, MYB, MYBPC2, MYH10, MYH2, NCAM1, NEO1, NOTCH2, NR2F1,
NREP, NXN, OAT, ODC1, OXSR1, PAPOLA, PDP1, PEG10, PFKM, PGD, PGGHG, PHLDA2, PHTF2, PIK3CD, PKM, PLA2G1B, PLEK, PLXNA2, PLXNC1, POLG2, POLR2L, PPP1R3C, PRKAR2B, PRSS1, PRSS3,
PRUNE1, PSMF1, PTP4A3, RAB6A, RAD23B, RAP2A, RCAN2, RCOR1, REG1A, RGS2, RHOB, ROGDI, RRAGA, RSU1, RTN3, S100A10, SC5D, SCD, SELENOT, SERBP1, SERPINI1, SGK1, SLC11A2, SLC15A2, SLC20A1,
SLC37A4, SMC4, SOBP, SOCS1, SORL1, SOX11, SOX9, SPEN, SPINT2, SPTAN1, SPTSSA, SQLE, SRSF1, SRSF7, SSBP2, STIP1, STXBP1, SUCO, SUSD4, TCFL5, TCL1A, TENM1, TEX2, TFRC, TGFA,
TGFB1, THAP12, TM7SF2, TNIK, TPST1, TPST2, TRA2B, TSPYL5, TUBA4A, TUBB4B, TUBB6, UBE2N, VTCN1, XCL1, ZBTB18, ZDHHC11, ZFP36, ZNF22, ZNF318

Down-regulated or lower (248):
ALG5 PIP RNASE1 HSD17B8 KCNN4 HERC6 OAS1 AGTR1 OPHN1 CLU VPS35 TWIST1 MAFB S100P ADH1C LAMA3 OASL CHL1 C3 NEDD9 OAS3 DDHD2 ITIH5 CXCL14 TFF1
PIR ABCA8 TFF3 ALCAM MX2 ANXA1 MXRA5 ABCG2 HTATIP2 NMI PLK1 HOPX ADIRF MANSC1 LPAR1 ATF3 CTSO UPK1B ZNF552 BST2 IFITM1 LPP ADAM28 UGT2B28 ERAP2
CSNK1A1 MMP7 MAST4 SFRP1 RND3 CST1 SPP1 TFPI PLLP SQOR SPINK1 CXCL6 CBR3 IFIT2 CTSF AKR1C2 IFIT1 NEBL JADE2 TMT1A DDX60 STOM TLR3 PTPRN2 BDH2
MYOF KRT20 LAMB3 SLPI NTRK2 ZNHIT6 TXNDC15 SYBU SP110 MAGED2 AQP3 MGMT GOLT1B CLDN8 CAV2 KLF6 TCIM CXCL5 LAMC2 IFI27 DMD PALMD GMDS AKR1C1 DNPEP
CDH19 MT1F RAB11FIP1 OAS2 FXYD3 PRPS2 MT1X PON2 ACTG2 CFH EYA2 EDN3 GAA CRYAB MT1HL1 ZBTB20 SCGB2A2 IGBP1 MSLN FAXDC2 SORD COL4A2 PIGP MT1E MLPH
BTG3 HMGCS2 SELENOP ESR1 ALDH1L1 SOX17 NFATC3 PIK3C2B TRIM29 AKR1B10 ANG FRZB GPM6B MECOM BIRC3 SCD5 PSMB9 MT1H SCNN1A TRIM22 DHRS11 IGF2BP3 CENPX CFI ATP6V1H
ABCG1 CPS1 MAFG IGF1R MX1 SLC39A8 COBL BHLHE41 CCN2 PLCE1 RGCC ZNF226 GSTK1 MYLK INHBB KRT17 PHF11 RAP1GAP DDB2 AHNAK2 PLP1 CHRDL1 LYPLA1 GBP2 SORBS3
PDGFC SPARCL1 CXCL8 PERP SPR TGFBR3 ERGIC3 CDKN2A TACC1 APOL6 IFI44 TSPAN1 BIRC2 CD59 ITGB4 KLF5 MGLL ZMYND8 TNS3 PLTP KDSR CXCL3 ATIC IGF1 CAV1
TNFSF10 GRAMD1C ANO1 CFLAR MYH11 IFI16 NUP85 DECR1 APOD IFI44L GULP1 ISG15 PDLIM1 MCUR1 TRAPPC2 HSD11B2 ADH5 MYL9 ACTA2 SPOCK1 SUV39H1 CLEC3B GSTO1 CLIC5 HERC5
GNE MRPL22 MRPS18B IFI35 F8 AGR2 LANCL1 MT1M NMRK1 TSC22D3 IFIT3 JAM2 PSMB8 GRIA2 PLAAT4 COL17A1 SLC2A10 SDF2L1 TNFAIP6 TNFRSF10B SRPX2 AKR1C3 MDK

Set: XMD-1185H
